Organism: Homo sapiens
Source: Harmonizome dataset Carcinogenome Chemical Perturbation Carcinogenicity Signatures
Set type: small molecule perturbation
Association: gene-small molecule perturbation associations by differential expression of gene following small molecule perturbation
Measurement: gene expression by L1000 assay

Increased expression (2):
- TIMM9 (translocase of inner mitochondrial membrane 9)
- HERC6 (HECT and RLD domain containing E3 ubiquitin protein ligase family member 6)

Decreased expression (15):
- KRT14 (keratin 14)
- VIM (vimentin)
- DNAJA3 (DnaJ heat shock protein family (Hsp40) member A3)
- S100A8 (S100 calcium binding protein A8)
- TLE1 (TLE family member 1, transcriptional corepressor)
- CCNB1 (cyclin B1)
- RND3 (Rho family GTPase 3)
- SLC18A3 (solute carrier family 18 member A3)
- PDLIM1 (PDZ and LIM domain 1)
- PLK1 (polo like kinase 1)
- GRB7 (growth factor receptor bound protein 7)
- RGL4 (ral guanine nucleotide dissociation stimulator like 4)
- NR1H4 (nuclear receptor subfamily 1 group H member 4)
- KCNE2 (potassium voltage-gated channel subfamily E regulatory subunit 2)
- TM9SF3 (transmembrane 9 superfamily member 3)

Gene list: CRCGN015_MCF10A_48H:H12
maleic hydrazide 11.03 um perturbation at 48 h in MCF10A (Carcinogenome)
